Gene set: Vortioxetine_NCI-H1792
Species: Homo sapiens
Database: Harmonizome dataset Tahoe Therapeutics Tahoe 100M Perturbation Atlas
Description: Vortioxetine perturbation in NCI-H1792 cell line (Tahoe Therapeutics)
Set type: drug perturbation
Association: gene-drug perturbation associations by differential expression of gene following drug perturbation
Measurement: gene expression by RNA-seq

Increased expression (100):
- ITPR1 (inositol 1,4,5-trisphosphate receptor type 1)
- FN1 (fibronectin 1)
- IGFBP3 (insulin like growth factor binding protein 3)
- CDH13 (cadherin 13)
- ABCA1 (ATP binding cassette subfamily A member 1)
- CXCL8 (C-X-C motif chemokine ligand 8)
- FAM20C (FAM20C golgi associated secretory pathway kinase)
- HMGA2 (high mobility group AT-hook 2)
- CAMK1D (calcium/calmodulin dependent protein kinase ID)
- GRB10 (growth factor receptor bound protein 10)
- MTSS1 (MTSS I-BAR domain containing 1)
- MEF2A (myocyte enhancer factor 2A)
- FBN1 (fibrillin 1)
- NRG1 (neuregulin 1)
- COL7A1 (collagen type VII alpha 1 chain)
- CDK14 (cyclin dependent kinase 14)
- SERPINE2 (serpin family E member 2)
- DNER (delta/notch like EGF repeat containing)
- CLMP (CXADR like cell adhesion molecule)
- MAML3 (mastermind like transcriptional coactivator 3)
- IL1B (interleukin 1 beta)
- ADAMTS6 (ADAM metallopeptidase with thrombospondin type 1 motif 6)
- ITGB3 (integrin subunit beta 3)
- RPL4 (ribosomal protein L4)
- MSRB3 (methionine sulfoxide reductase B3)
- PSD3 (pleckstrin and Sec7 domain containing 3)
- APBB2 (amyloid beta precursor protein binding family B member 2)
- SGIP1 (SH3GL interacting endocytic adaptor 1)
- PRRX1 (paired related homeobox 1)
- NPAS2 (neuronal PAS domain protein 2)
- DPYD (dihydropyrimidine dehydrogenase)
- TMTC1 (transmembrane O-mannosyltransferase targeting cadherins 1)
- PYGL (glycogen phosphorylase L)
- MAGI2 (membrane associated guanylate kinase, WW and PDZ domain containing 2)
- OXR1 (oxidation resistance 1)
- MRPS6 (mitochondrial ribosomal protein S6)
- PTPN12 (protein tyrosine phosphatase non-receptor type 12)
- PAG1 (phosphoprotein membrane anchor with glycosphingolipid microdomains 1)
- AADAC (arylacetamide deacetylase)
- PTGS2 (prostaglandin-endoperoxide synthase 2)
- THSD4 (thrombospondin type 1 domain containing 4)
- BCAT1 (branched chain amino acid transaminase 1)
- CYP1B1 (cytochrome P450 family 1 subfamily B member 1)
- SLC5A3 (solute carrier family 5 member 3)
- F3 (coagulation factor III, tissue factor)
- SCD (stearoyl-CoA desaturase)
- GREB1L (GREB1 like retinoic acid receptor coactivator)
- NHSL1 (NHS like 1)
- ABCA6 (ATP binding cassette subfamily A member 6)
- ITPR3 (inositol 1,4,5-trisphosphate receptor type 3)
- PAPPA (pappalysin 1)
- PTPRB (protein tyrosine phosphatase receptor type B)
- GLIS3 (GLIS family zinc finger 3)
- CEMIP (cell migration inducing hyaluronidase 1)
- GALNT18 (polypeptide N-acetylgalactosaminyltransferase 18)
- LRMDA (leucine rich melanocyte differentiation associated)
- RAI14 (retinoic acid induced 14)
- WLS (Wnt ligand secretion mediator)
- ADAM28 (ADAM metallopeptidase domain 28)
- PTGIS (prostaglandin I2 synthase)
- NAV1 (neuron navigator 1)
- YWHAG (tyrosine 3-monooxygenase/tryptophan 5-monooxygenase activation protein gamma)
- TNS3 (tensin 3)
- DIP2C (DIP2 acetate--CoA ligase C (putative))
- EFCAB13 (EF-hand calcium binding domain 13)
- DCN (decorin)
- SNTB1 (syntrophin beta 1)
- DIAPH2 (diaphanous related formin 2)
- TIMP3 (TIMP metallopeptidase inhibitor 3)
- VEGFA (vascular endothelial growth factor A)
- GLCCI1 (glucocorticoid induced 1)
- PODXL (podocalyxin like)
- TMEM165 (transmembrane protein 165)
- RASSF8 (Ras association domain family member 8)
- DOCK5 (dedicator of cytokinesis 5)
- TIMP1 (TIMP metallopeptidase inhibitor 1)
- ANXA10 (annexin A10)
- COL27A1 (collagen type XXVII alpha 1 chain)
- JARID2 (jumonji and AT-rich interaction domain containing 2)
- PDE7B (phosphodiesterase 7B)
- NLRP1 (NLR family pyrin domain containing 1)
- RPL3 (ribosomal protein L3)
- NCOR2 (nuclear receptor corepressor 2)
- ASAP1 (ArfGAP with SH3 domain, ankyrin repeat and PH domain 1)
- GABRE (gamma-aminobutyric acid type A receptor subunit epsilon)
- CYP51A1 (cytochrome P450 family 51 subfamily A member 1)
- TMSB4X (thymosin beta 4 X-linked)
- SLC22A23 (solute carrier family 22 member 23)
- SUPT3H (SPT3 homolog, SAGA and STAGA complex component)
- PID1 (phosphotyrosine interaction domain containing 1)
- TNS1 (tensin 1)
- CP (ceruloplasmin)
- ARHGAP22 (Rho GTPase activating protein 22)
- GOLGA3 (golgin A3)
- SUMF1 (sulfatase modifying factor 1)
- SH3RF3 (SH3 domain containing ring finger 3)
- SYT7 (synaptotagmin 7)
- PGM1 (phosphoglucomutase 1)
- ZNF469 (zinc finger protein 469)
- ZNF804A (zinc finger protein 804A)

Decreased expression (100):
- GAPDH (glyceraldehyde-3-phosphate dehydrogenase)
- HSP90B1 (heat shock protein 90 beta family member 1)
- NAMPT (nicotinamide phosphoribosyltransferase)
- VIM (vimentin)
- FNDC3B (fibronectin type III domain containing 3B)
- MT2A (metallothionein 2A)
- FTL (ferritin light chain)
- NDRG1 (N-myc downstream regulated 1)
- RBM39 (RNA binding motif protein 39)
- CD44 (CD44 molecule (IN blood group))
- KDM2A (lysine demethylase 2A)
- ELL2 (elongation factor for RNA polymerase II 2)
- GOLGA4 (golgin A4)
- SMAD3 (SMAD family member 3)
- RPLP1 (ribosomal protein lateral stalk subunit P1)
- BASP1 (brain abundant membrane attached signal protein 1)
- RBMS3 (RNA binding motif single stranded interacting protein 3)
- RICTOR (RPTOR independent companion of MTOR complex 2)
- PTMA (prothymosin alpha)
- HIF1A (hypoxia inducible factor 1 subunit alpha)
- PABPC1 (poly(A) binding protein cytoplasmic 1)
- PDIA3 (protein disulfide isomerase family A member 3)
- GPRC5A (G protein-coupled receptor class C group 5 member A)
- RPS6 (ribosomal protein S6)
- LMAN1 (lectin, mannose binding 1)
- EIF1 (eukaryotic translation initiation factor 1)
- USP34 (ubiquitin specific peptidase 34)
- AKAP12 (A-kinase anchoring protein 12)
- NCOA7 (nuclear receptor coactivator 7)
- RPS19 (ribosomal protein S19)
- FAM13A (family with sequence similarity 13 member A)
- SIPA1L1 (signal induced proliferation associated 1 like 1)
- HSPA5 (heat shock protein family A (Hsp70) member 5)
- P4HB (prolyl 4-hydroxylase subunit beta)
- TMSB10 (thymosin beta 10)
- PCBP2 (poly(rC) binding protein 2)
- TFPI (tissue factor pathway inhibitor)
- B2M (beta-2-microglobulin)
- RPS8 (ribosomal protein S8)
- AKAP9 (A-kinase anchoring protein 9)
- MAP4K4 (mitogen-activated protein kinase kinase kinase kinase 4)
- RUNX1 (RUNX family transcription factor 1)
- OGA (O-GlcNAcase)
- NIPBL (NIPBL cohesin loading factor)
- ACTR2 (actin related protein 2)
- ERO1A (endoplasmic reticulum oxidoreductase 1 alpha)
- UBR5 (ubiquitin protein ligase E3 component n-recognin 5)
- ZNF292 (zinc finger protein 292)
- RAB1A (RAB1A, member RAS oncogene family)
- SRP54 (signal recognition particle 54)
- PARP8 (poly(ADP-ribose) polymerase family member 8)
- PLOD2 (procollagen-lysine,2-oxoglutarate 5-dioxygenase 2)
- PRRC2C (proline rich coiled-coil 2C)
- KTN1 (kinectin 1)
- PPFIBP1 (PPFIB scaffold protein 1)
- RPS2 (ribosomal protein S2)
- CTNND1 (catenin delta 1)
- FBXL13 (F-box and leucine rich repeat protein 13)
- HELZ (helicase with zinc finger)
- P4HA1 (prolyl 4-hydroxylase subunit alpha 1)
- YBX3 (Y-box binding protein 3)
- CANX (calnexin)
- JMJD1C (jumonji domain containing 1C)
- EFNA5 (ephrin A5)
- RPS12 (ribosomal protein S12)
- ITGB1 (integrin subunit beta 1)
- RPL23 (ribosomal protein L23)
- ROCK1 (Rho associated coiled-coil containing protein kinase 1)
- MAP3K2 (mitogen-activated protein kinase kinase kinase 2)
- RPS21 (ribosomal protein S21)
- NFAT5 (nuclear factor of activated T cells 5)
- RPL17-C18orf32 (RPL17-C18orf32 readthrough)
- NPM1 (nucleophosmin 1)
- FLNB (filamin B)
- SPAG9 (sperm associated antigen 9)
- RPL32 (ribosomal protein L32)
- PTPN14 (protein tyrosine phosphatase non-receptor type 14)
- RPLP0 (ribosomal protein lateral stalk subunit P0)
- RBPJ (recombination signal binding protein for immunoglobulin kappa J region)
- RB1CC1 (RB1 inducible coiled-coil 1)
- SBF2 (SET binding factor 2)
- RAD51B (RAD51 paralog B)
- COXFA4L3 (cytochrome c oxidase associated subunit FA4L3)
- RPL35A (ribosomal protein L35a)
- RPL12 (ribosomal protein L12)
- GALNT2 (polypeptide N-acetylgalactosaminyltransferase 2)
- HIVEP2 (HIVEP zinc finger 2)
- RPS24 (ribosomal protein S24)
- WDR45B (WD repeat domain 45B)
- WDPCP (WD repeat containing planar cell polarity effector)
- RPLP2 (ribosomal protein lateral stalk subunit P2)
- UGP2 (UDP-glucose pyrophosphorylase 2)
- MARCKS (myristoylated alanine rich protein kinase C substrate)
- ATXN1 (ataxin 1)
- ZEB1 (zinc finger E-box binding homeobox 1)
- TRIO (trio Rho guanine nucleotide exchange factor)
- KMT2C (lysine methyltransferase 2C)
- TBC1D8 (TBC1 domain family member 8)
- ARID4B (AT-rich interaction domain 4B)
- COG5 (component of oligomeric golgi complex 5)
